Organism: Homo sapiens
Source: Harmonizome dataset Tahoe Therapeutics Tahoe 100M Perturbation Atlas
Set type: drug perturbation
Association: gene-drug perturbation associations by differential expression of gene following drug perturbation
Measurement: gene expression by RNA-seq

Increased expression (100):
- MT2A (metallothionein 2A)
- TP63 (tumor protein p63)
- RASSF8 (Ras association domain family member 8)
- SEMA3A (semaphorin 3A)
- HLA-B (major histocompatibility complex, class I, B)
- CAPRIN2 (caprin family member 2)
- RACK1 (receptor for activated C kinase 1)
- IFI6 (interferon alpha inducible protein 6)
- SERPINA3 (serpin family A member 3)
- IMMP2L (inner mitochondrial membrane peptidase subunit 2)
- PSD3 (pleckstrin and Sec7 domain containing 3)
- B2M (beta-2-microglobulin)
- RNF213 (ring finger protein 213)
- SP100 (SP100 nuclear body protein)
- PTPN12 (protein tyrosine phosphatase non-receptor type 12)
- STAT1 (signal transducer and activator of transcription 1)
- RAD51B (RAD51 paralog B)
- TPT1 (tumor protein, translationally-controlled 1)
- HNRNPA2B1 (heterogeneous nuclear ribonucleoprotein A2/B1)
- HLA-A (major histocompatibility complex, class I, A)
- BCAR3 (BCAR3 adaptor protein, NSP family member)
- HSP90AA1 (heat shock protein 90 alpha family class A member 1)
- RPS12 (ribosomal protein S12)
- EIF2AK2 (eukaryotic translation initiation factor 2 alpha kinase 2)
- PARP14 (poly(ADP-ribose) polymerase family member 14)
- VCL (vinculin)
- IFIT3 (interferon induced protein with tetratricopeptide repeats 3)
- CADM2 (cell adhesion molecule 2)
- NUCKS1 (nuclear casein kinase and cyclin dependent kinase substrate 1)
- ENO1 (enolase 1)
- RTTN (rotatin)
- GNGT1 (G protein subunit gamma transducin 1)
- PDE10A (phosphodiesterase 10A)
- HSP90AB1 (heat shock protein 90 alpha family class B member 1)
- TPI1 (triosephosphate isomerase 1)
- KMT2E (lysine methyltransferase 2E (inactive))
- NPAS2 (neuronal PAS domain protein 2)
- ISG15 (ISG15 ubiquitin like modifier)
- RFFL (ring finger and FYVE like domain containing E3 ubiquitin protein ligase)
- CSNK1A1 (casein kinase 1 alpha 1)
- SMC4 (structural maintenance of chromosomes 4)
- ZC3HAV1 (zinc finger CCCH-type containing, antiviral 1)
- EXOC4 (exocyst complex component 4)
- TUBA1B (tubulin alpha 1b)
- DNAJC5 (DnaJ heat shock protein family (Hsp40) member C5)
- CDK6 (cyclin dependent kinase 6)
- TUBB4B (tubulin beta 4B class IVb)
- NT5E (5'-nucleotidase ecto)
- ZSWIM6 (zinc finger SWIM-type containing 6)
- FERMT1 (FERM domain containing kindlin 1)
- SQSTM1 (sequestosome 1)
- SDC4 (syndecan 4)
- LOC102724023 (glutamine amidotransferase class 1 domain containing 3B)
- FOXP1 (forkhead box P1)
- HELZ2 (helicase with zinc finger 2)
- IQCJ-SCHIP1 (IQCJ-SCHIP1 readthrough)
- RSRC1 (arginine and serine rich coiled-coil 1)
- HNRNPC (heterogeneous nuclear ribonucleoprotein C)
- RUNX1 (RUNX family transcription factor 1)
- SOD2 (superoxide dismutase 2)
- RPL37 (ribosomal protein L37)
- BIRC3 (baculoviral IAP repeat containing 3)
- PMEPA1 (prostate transmembrane protein, androgen induced 1)
- HIVEP3 (HIVEP zinc finger 3)
- DDX5 (DEAD-box helicase 5)
- TRIP12 (thyroid hormone receptor interactor 12)
- CBX3 (chromobox 3)
- WWTR1 (WW domain containing transcription regulator 1)
- CHCHD3 (coiled-coil-helix-coiled-coil-helix domain containing 3)
- RRM2 (ribonucleotide reductase regulatory subunit M2)
- TUBB (tubulin beta class I)
- TPRG1 (tumor protein p63 regulated 1)
- HNRNPH1 (heterogeneous nuclear ribonucleoprotein H1)
- TNFAIP2 (TNF alpha induced protein 2)
- IFIT1 (interferon induced protein with tetratricopeptide repeats 1)
- OASL (2'-5'-oligoadenylate synthetase like)
- INTS6 (integrator complex subunit 6)
- PARP9 (poly(ADP-ribose) polymerase family member 9)
- PABPN1 (poly(A) binding protein nuclear 1)
- HNRNPU (heterogeneous nuclear ribonucleoprotein U)
- TPM3 (tropomyosin 3)
- TFPI (tissue factor pathway inhibitor)
- IFIH1 (interferon induced with helicase C domain 1)
- CCNL1 (cyclin L1)
- IFITM1 (interferon induced transmembrane protein 1)
- LPP (LIM domain containing preferred translocation partner in lipoma)
- CEP128 (centrosomal protein 128)
- OAS3 (2'-5'-oligoadenylate synthetase 3)
- RAB27B (RAB27B, member RAS oncogene family)
- WARS1 (tryptophanyl-tRNA synthetase 1)
- TGM2 (transglutaminase 2)
- EIF4G1 (eukaryotic translation initiation factor 4 gamma 1)
- ZDHHC14 (zDHHC palmitoyltransferase 14)
- DDX60L (DExD/H-box 60 like)
- HLA-E (major histocompatibility complex, class I, E)
- DNER (delta/notch like EGF repeat containing)
- YWHAE (tyrosine 3-monooxygenase/tryptophan 5-monooxygenase activation protein epsilon)
- SMURF1 (SMAD specific E3 ubiquitin protein ligase 1)
- HSPD1 (heat shock protein family D (Hsp60) member 1)
- FAF1 (Fas associated factor 1)

Decreased expression (100):
GAPDH, HSP90B1, VIM, HSPA5, SCD, TXNRD1, GPRC5A, EZR, RPS6, SRGAP1, AHNAK, MYOF, CANX, RAI1, GARS1, GBE1, RTN4, TMSB10, DLG1, ERRFI1, HDLBP, MAP1LC3B, ZMYND8, UAP1, MBNL2,
KDM3A, ZFP36L1, DPYSL2, ERO1A, P4HB, EIF1, RPLP1, TMEM123, USP34, MAP4K5, LOXL2, ACTG1, YEATS2, GOLGA4, IARS1, ZNF217, PRKRIP1, SBF2, ZNF292, ANXA1, KTN1, TANC2, POLR2A, CLIP2, FLNB,
TMEM41B, DOCK11, TNFRSF10D, RPS23, TXNIP, YWHAZ, MINDY2, WASF2, AP2B1, ASAP2, LOC112694756, AP3B1, RNMT, TNFRSF10B, GCNT2, LMAN1, HSPA9, SPIRE1, NPEPPS, S100A10, WSB1, RPS29, ANKRD12, SLC38A2, TTC3,
PHLDB2, RPL5, APOLD1, POM121, APP, ACTR2, PIAS2, EMP1, TRIO, PIK3C2A, LARS1, HOOK2, JMJD1C, RABGEF1, SMG1, PPP2R2A, SPAG9, PABPC1, KHDRBS1, UPP1, ANXA2, MORF4L2, TM4SF1, KDM2A, EEF1G

Gene list: Docetaxel_MIA PaCa-2
Docetaxel perturbation in MIA PaCa-2 cell line (Tahoe Therapeutics)
